PTPN2
Homo sapiens, Harmonizome dataset CM4AI KOLF21J CRISPRi Gene Perturbation Atlas

protein tyrosine phosphatase, non-receptor type 2. The protein encoded by this gene is a member of the protein tyrosine phosphatase (PTP) family. Members of the PTP family share a highly conserved catalytic motif, which is essential for the catalytic activity. PTPs are known to be signaling molecules that regulate a variety of cellular processes including cell growth, differentiation, mitotic cycle, and oncogenic transformation. Epidermal growth factor receptor and the adaptor protein Shc were reported to be substrates of this PTP, which suggested the roles in growth factor mediated cell signaling. Multiple alternatively spliced transcript variants encoding different isoforms have been found. Two highly related but distinctly processed pseudogenes that localize to chromosomes 1 and 13, respectively, have been reported. [provided by RefSeq, May 2011] (NCBI Entrez Gene Database, 5771)

Set type: gene perturbation
Association: gene-gene perturbation associations by differential expression of gene A following perturbation of gene B
Measurement: gene expression by RNA-seq

Increased expression (251):
SCIN, KCND3, TRPC7, TACSTD2, CEL, ANXA9, SPRR2F, PTH2, TAS1R1, IL16, CAMK2A, TMEM61, MAMLD1, OIT3, TCF23, NIM1K, GABRR1, PTTG2, SULT6B1, CIDEA, DNAAF8, ACKR1, CAMK1G, HLF, PCDHB6,
AGTR1, BTC, HES3, GNLY, SERPINA10, TXLNB, PARP3, CARD18, MS4A4A, CD93, INHBC, CFAP74, SDR9C7, NYAP2, SLC5A9, DEGS2, TCHH, SLC23A3, SLC39A4, RFPL2, CXCL2, RDH12, FSCN3, KCNE1, DLX4,
OR1D2, ERC1, MID1IP1, THSD1, GPR26, SCNN1G, RRAD, PEAR1, LASP1, UMOD, ADTRP, SLC25A45, OSR2, SKOR2, PAX8, FETUB, DMRTC1B, LILRB3, PLXNA4, SPMIP11, CCDC9B, SQOR, ROPN1L, PNLIPRP2, MYH4,
CXCL13, RD3, MNMIP1, PKD2L1, CEACAM6, SLC1A2, LOC112694756, CPHXL2, CFAP141, OR56B2, SPEGNB, EXOC1L, ADAMTSL4-AS2, REELD1, GNG5B, GREP1, CIBAR2, TMEM225B, H2AC1, GARIN1A, PROX2, TRIM31, CNTFR, OVOL1, CNOT7,
GLP2R, TBX6, PDE1B, CACNA1S, CLIP4, CHRD, PTPRQ, SLC22A11, RECQL4, BLNK, FGFBP1, TMEM40, ASB4, UXS1, TMEM196, FCMR, GPR37L1, ARMCX5-GPRASP2, C15orf62, SYT15, ASIC3, OR10AG1, FSIP2, GPR50, HSPA1L,
FAM163B, MAP3K19, KLF1, KLF2, WFDC6, WFDC8, ADAM8, SLC47A2, CDH19, CREG2, ANKRD63, AQP7, ETNPPL, FCN3, PLA2G4E, CABP5, SLA2, OXGR1, OR56A4, NXNL1, ZNF541, RAD51AP2, TNR, BTNL2, PAGE4,
ENTPD3, OR5B2, BLOC1S1, IGIP, GPR150, WNT10B, WNT2, CLEC18B, MB, CCDC178, LPAR1, MZB1, B4GALNT1, GSTA1, HS6ST1, C2CD4B, GPRIN2, TEX19, FBXO40, GTF2A1L, KLK7, ZC3H11D, SULT1E1, TF, NT5DC4,
MORN5, ART1, CHRNA10, BANF2, IFITM10, ANXA1, ZPLD1, PADI3, GREM1, AMDHD1, CYP3A43, TEX35, NLRP6, C5orf46, MAGEC3, ZNF804B, ANKRD45, KRTAP5-9, SLC34A3, TMEM184A, MEIG1, FXYD3, IRX4, SPINT4, PSMA8,
APOL4, ACSM4, PLGLB2, MT1M, PIK3C2G, HHIPL2, FADS6, ZNF217, PAGE2B, GPBAR1, PRRX2, SNRPC, NDUFAF3, ZFP42, RERE, PDE2A, ARMCX2, ELP3, EEF1AKMT4, CLCN7, OLFM2, GMCL1, CYB5R4, ATP5ME, YIPF5,
RAPGEFL1, NFX1, CENPU, SCN8A, RHOD, KIF26A, ZNF667, CRISPLD2, TCTN2, SLC38A4, NBPF3, BOLA1, IL20RB, RAP1GAP2, PPM1H, RILPL1, PRKD3, C1D, AVPI1, VPS9D1, MFAP3, SMIM1, CCDC191, SNAPC1, DDX10,
CCNA2

Decreased expression (139):
- HERPUD2 (HERPUD family member 2)
- RELT (RELT TNF receptor)
- TOM1L2 (target of myb1 like 2 membrane trafficking protein)
- BFSP1 (beaded filament structural protein 1)
- DDX31 (DEAD-box helicase 31)
- KLHL32 (kelch like family member 32)
- TMEM26 (transmembrane protein 26)
- SEMA4F (ssemaphorin 4F)
- PPARG (peroxisome proliferator activated receptor gamma)
- RGPD5 (RANBP2 like and GRIP domain containing 5)
- GYPE (glycophorin E (MNS blood group))
- MID2 (midline 2)
- HEPHL1 (hephaestin like 1)
- NBPF14 (NBPF member 14)
- H4C13 (H4 clustered histone 13)
- MPZ (myelin protein zero)
- SP140L (SP140 like nuclear body protein)
- ANGPTL7 (angiopoietin like 7)
- RBM46 (RNA binding motif protein 46)
- OR6A2 (olfactory receptor family 6 subfamily A member 2)
- GRSF1 (G-rich RNA sequence binding factor 1)
- GNPAT (glyceronephosphate O-acyltransferase)
- GCC1 (GRIP and coiled-coil domain containing 1)
- DPYSL3 (dihydropyrimidinase like 3)
- CEP55 (centrosomal protein 55)
- JUN (Jun proto-oncogene, AP-1 transcription factor subunit)
- GTPBP8 (GTP binding protein 8)
- EVI5L (ecotropic viral integration site 5 like)
- XKR5 (XK related 5)
- LARP7 (La ribonucleoprotein 7, transcriptional regulator)
- SLC44A1 (solute carrier family 44 member 1)
- C9orf72 (C9orf72-SMCR8 complex subunit)
- ARMC10 (armadillo repeat containing 10)
- PLD3 (phospholipase D family member 3)
- TRIM32 (tripartite motif containing 32)
- ZNF37A (zinc finger protein 37A)
- CSF1 (colony stimulating factor 1)
- GTF2H5 (general transcription factor IIH subunit 5)
- WSCD2 (WSC domain sialate O sulfotransferase 2)
- ZNF620 (zinc finger protein 620)
- GCSH (glycine cleavage system protein H)
- TMEM102 (transmembrane protein 102)
- DEGS1 (delta 4-desaturase, sphingolipid 1)
- PRDX2 (peroxiredoxin 2)
- SLC29A1 (solute carrier family 29 member 1 (Augustine blood group))
- TMEM130 (transmembrane protein 130)
- VKORC1L1 (vitamin K epoxide reductase complex subunit 1L1)
- SPDYE17 (speedy/RINGO cell cycle regulator family member E17)
- SMCO2 (single-pass membrane protein with coiled-coil domains 2)
- HCN3 (hyperpolarization activated cyclic nucleotide gated potassium channel 3)
- NEXMIF (neurite extension and migration factor)
- SLC61A1 (solute carrier family 61 member 1)
- SLC9A2 (solute carrier family 9 member A2)
- RAB41 (RAB41, member RAS oncogene family)
- TMEM229B (transmembrane protein 229B)
- ERVW-1 (endogenous retrovirus group W member 1, envelope)
- TNN (tenascin N)
- ST8SIA4 (ST8 alpha-N-acetyl-neuraminide alpha-2,8-sialyltransferase 4)
- OVGP1 (oviductal glycoprotein 1)
- ADAM33 (ADAM metallopeptidase domain 33)
- OPRL1 (opioid related nociceptin receptor 1)
- APOB (apolipoprotein B)
- TUBA3D (tubulin alpha 3d)
- LYL1 (LYL1 basic helix-loop-helix family member)
- ZC3H11C (zinc finger CCCH-type containing 11C)
- LRRC26 (leucine rich repeat containing 26)
- GOLGA8R (golgin A8 family member R)
- EPOP (elongin BC and polycomb repressive complex 2 associated protein)
- FKBP6 (FKBP prolyl isomerase family member 6 (inactive))
- HSD17B1 (hydroxysteroid 17-beta dehydrogenase 1)
- CD70 (CD70 molecule)
- PRDM7 (PR/SET domain 7)
- COL17A1 (collagen type XVII alpha 1 chain)
- CMTM2 (CKLF like MARVEL transmembrane domain containing 2)
- MYO1G (myosin IG)
- EMCN (endomucin)
- RNF39 (ring finger protein 39)
- CHRNB4 (cholinergic receptor nicotinic beta 4 subunit)
- PRSS22 (serine protease 22)
- SOST (sclerostin)
- SLC15A2 (solute carrier family 15 member 2)
- RUMY2 (RUMY family member 2)
- RAB17 (RAB17, member RAS oncogene family)
- LTB4R (leukotriene B4 receptor)
- POLI (DNA polymerase iota)
- PPM1K (protein phosphatase, Mg2+/Mn2+ dependent 1K)
- MRM1 (mitochondrial rRNA methyltransferase 1)
- PTPN2 (protein tyrosine phosphatase non-receptor type 2)
- C19orf53 (chromosome 19 open reading frame 53)
- TSPYL4 (TSPY like 4)
- HMCN1 (hemicentin 1)
- SLC43A2 (solute carrier family 43 member 2)
- FRS2 (fibroblast growth factor receptor substrate 2)
- UFL1 (UFM1 specific ligase 1)
- SMC6 (structural maintenance of chromosomes 6)
- EARS2 (glutamyl-tRNA synthetase 2, mitochondrial)
- PPP1R3E (protein phosphatase 1 regulatory subunit 3E)
- PMS1 (PMS1 homolog 1, mismatch repair system component)
- SEMA3F (semaphorin 3F)
- HACE1 (HECT domain and ankyrin repeat containing E3 ubiquitin protein ligase 1)
- NOCT (nocturnin)
- GRK3 (G protein-coupled receptor kinase 3)
- ADAMTS19 (ADAM metallopeptidase with thrombospondin type 1 motif 19)
- COPS2 (COP9 signalosome subunit 2)
- TBC1D20 (TBC1 domain family member 20)
- TAPT1 (transmembrane anterior posterior transformation 1)
- SCART1 (scavenger receptor family member expressed on T cells 1)
- CMTM8 (CKLF like MARVEL transmembrane domain containing 8)
- FHIP1B (FHF complex subunit HOOK interacting protein 1B)
- GLI3 (GLI family zinc finger 3)
- ZBTB46 (zinc finger and BTB domain containing 46)
- TMED5 (transmembrane p24 trafficking protein 5)
- C3orf52 (chromosome 3 open reading frame 52)
- IDI1 (isopentenyl-diphosphate delta isomerase 1)
- NBDY (negative regulator of P-body association)
- MGME1 (mitochondrial genome maintenance exonuclease 1)
- SLC10A7 (solute carrier family 10 member 7)
- CABYR (calcium binding tyrosine phosphorylation regulated)
- PMVK (phosphomevalonate kinase)
- POM121L2 (POM121 transmembrane nucleoporin like 2)
- UNKL (unk like zinc finger)
- BGN (biglycan)
- GRIN3B (glutamate ionotropic receptor NMDA type subunit 3B)
- PCDHA1 (protocadherin alpha 1)
- TMED6 (transmembrane p24 trafficking protein 6)
- ACTA1 (actin alpha 1, skeletal muscle)
- ELOF1 (elongation factor 1)
- PTRH2 (peptidyl-tRNA hydrolase 2)
- KCNMA1 (potassium calcium-activated channel subfamily M alpha 1)
- SPMIP4 (sperm microtubule inner protein 4)
- ARSD (arylsulfatase D)
- AASDH (aminoadipate-semialdehyde dehydrogenase)
- MSANTD3 (Myb/SANT DNA binding domain containing 3)
- ARSK (arylsulfatase family member K)
- FAS (Fas cell surface death receptor)
- NME1 (NME/NM23 nucleoside diphosphate kinase 1)
- NDUFB9 (NADH:ubiquinone oxidoreductase subunit B9)
- ROMO1 (reactive oxygen species modulator 1)
- CTHRC1 (collagen triple helix repeat containing 1)
